MYOD1 MUT MOUSE GSE6487 CREEDSID GENE 1178 DOWN
Mus musculus (genes given as human orthologs), ChEA3 benchmark signatures

Content: genes that go down after a single transcription factor is knocked out, knocked down or overexpressed (GEO study)

Genes (320):
ABCE1 ABRACL ACAT2 ACTA2 ACTB ACTG1 ACTG2 ACTN4 ACTR2 ACTR3 ADAM9 ADAMTS1 AGPAT4 AIF1L ANKRD50 ANTXR1 ARHGAP11A ARL1 ARL5A ARL6IP5 ARMCX1 ASAH1 ATF4 ATP6AP2 B2M
BASP1 BGN BICD2 BNIP3 BZW1 CACYBP CALD1 CALM1 CALM2 CALR CANX CAPZA2 CAVIN2 CCN4 CCND1 CCNG1 CD164 CD82 CDH11 CDH15 CDKN1A CELF1 CFL1 CFL2 CHCHD2
CHORDC1 CIAO2A CKB CLMP CNBP CNN2 CNN3 COL3A1 COL4A1 COL4A2 COL5A1 COL5A2 COX6C CSDE1 CSRP1 CTNNB1 CYCS CYSTM1 DARS1 DBI DDIT4 DDX3X DEK DHX15 DLL1
DNAJB11 DNAJC7 DNAJC9 DSTN EEF1A1 EEF1B2 EHD4 EIF2S2 EIF3A EIF4A1 EIF4A2 EIF4G2 EIF5 ELOC ENO3 ESYT2 FABP5 FAM107B FAM111A FAM162A FDPS FERMT2 FHL1 FLNA FN1
FSTL1 FTH1 FUS GADD45B GAPDH GAS5 GNAI3 H3-3B HIPK3 HMGCS1 HMGN1 HMOX1 HNRNPA2B1 HNRNPA3 HNRNPH1 HNRNPU HSP90AA1 HSP90B1 HSPA5 HSPD1 HYCC1 IDI1 IFRD1 IGFBP7 INSIG1
ITGA6 ITM2B IVNS1ABP JUND KLF10 KPNA2 LAMP1 LAMP2 LAMTOR5 LAPTM4A LARP4B LOX LPP LRRC58 LXN LYAR MACF1 MAD2L1 MAGOH MAGT1 MAN2A1 MAP2K1 MATR3 MCM2 MEF2A
MEGF10 MEMO1 METAP2 MEX3B MIDN MKI67 MOB4 MORF4L1 MORF4L2 MRFAP1 MSMO1 MSN MTPN MYADM MYCN MYF5 MYH9 MYL12A MYL6 MYMK NAA50 NACA NAP1L1 NCAPG2 NDRG4
NEDD4 NEXN NFE2L1 NOP58 NPM1 NPTN NUAK1 NUCKS1 NUCLEOLIN NUS1 OLFML2B P4HB PABPC1 PANK3 PCBP2 PCNP PDIA3 PEG3 PICALM PISD PKIA PLOD2 PLS3 POMP POSTN
PPP1CB PPP4R2 PRKAR1A PRKAR2B PRUNE2 PSMC3 PSMC6 PTGES3 PTP4A2 PURB RAB18 RAB1A RAB5A RACGAP1 RALBP1 RBBP7 RDX RGS16 RHEB RHOQ RNF217 RPL12 RPL15 RPL17 RPL22L1
RPL4 RPL6 RPL9 RPS12 RPS2 RPS23 RPS24 RPS25 RPS29 RPS7 RRM2 SARNP SEC23A SELENOK SELENOT SEPTIN2 SEPTIN7 SERBP1 SERINC1 SERPINH1 SF3B1 SH3BGRL SH3GLB1 SHCBP1 SLC20A1
SLC7A5 SMC4 SMIM15 SNRPE SNX1 SPARC SPG21 SPP1 SPTBN1 SQLE SRP19 SRP68 SRP72 SRSF5 SSR3 STARD4 STRN3 SUMO1 SUMO2 SVBP SVIL TAB2 TACC2 TAGLN TAMALIN
TCEA1 TCEAL8 TCEAL9 TFDP1 TIMM17A TIMP3 TIPIN TJP1 TMCC3 TMEM109 TMEM123 TMEM263 TMEM38B TMSB10 TMSB4X TNIP1 TNNC1 TNNT2 TOP1 TPM1 TPM2 TPM4 TRAF3 TSLIG3A TUBA1A
TUBA1B TUBA4A TUBB2A TUBB2B TUBB6 TULP4 UBE2D1 UBE2N VAPA VASP VBP1 VCL WASF2 XPO1 YBX3 YWHAB YWHAE ZBTB18 ZRANB2 ZYX
